# CRCGN016_MCF10A.TP53.M_24H:J07

Organism: Homo sapiens
Source: Harmonizome dataset Carcinogenome Chemical Perturbation Carcinogenicity Signatures
Set type: small molecule perturbation
Association: gene-small molecule perturbation associations by differential expression of gene following small molecule perturbation
Measurement: gene expression by L1000 assay

isopropyl-n-(3-chloro?phenyl)carbamate 98.8 um perturbation at 24 h in MCF10A.TP53.M (Carcinogenome)

Increased expression (5):
- ZNF586 (zinc finger protein 586)
- MAMLD1 (mastermind like domain containing 1)
- ZNF134 (zinc finger protein 134)
- EVL (Enah/Vasp-like)
- PKIG (cAMP-dependent protein kinase inhibitor gamma)

Decreased expression (3):
UFM1, XPNPEP1, ALDH7A1
